Gene list: CPC008 A375 6H-mls-0454339.0002-10.0
Species: Homo sapiens
Database: Enrichr library LINCS L1000 Chem Pert
Set type: genes differentially expressed after treatment with a drug or compound
Resource: https://clue.io/

Up-regulated or higher (25):
DIPK2B, CD8B, HDGFL3, ADGRB1, ATG4A, ITCH, BAHD1, ASMT, CD86, ACSF2, KCND3, KLK10, OGT, BABAM2, CD8A, NOLC1, CHML, CASQ1, CCNC, LINC00472, DUSP7, ATXN7L1, CAT, PGRMC1, TRAPPC3

Down-regulated or lower (29):
PPP6R1, DTX2, ITGA4, CCL17, ATXN1, ERLIN1, ANK2, OR1D2, ATXN10, GRK6, PVR, DBH, PPP2R5D, IL27RA, LHX2, APPBP2, KDM4A, CLIP1, PPWD1, IL17RC, GHRHR, CACNA1I, ADK, LHFPL6, TAPBPL,
EAF2, AMDHD2, CTTN, PTPRO
